CPC014 HT29 6H-BRD-K97764662-10.0
Homo sapiens, Enrichr library LINCS L1000 Chem Pert

Set type: genes differentially expressed after treatment with a drug or compound
Resource: https://clue.io/

Up-regulated or higher (16):
ADCY2 ADH5 APOOL ASRGL1 BATF C2CD5 CDHR1 ERLIN1 GRID2 JUN MAIP1 MNAT1 NOTCH1 RBM15B SNCA TRIM13

Down-regulated or lower (3):
EED MRPL19 AURKA
